Gene list: 6hr chlorpromazine
Species: Rattus norvegicus
Database: Enrichr library TG GATES 2020
Set type: genes differentially expressed in rat or human cells and tissues after a compound
Resource: https://toxico.nibiohn.go.jp/english/

Genes (521):
Abcc2, Abhd13, Abhd15, Ablim3, Abraxas1, Acat1, Aco2, Acot2, Acot3, Acot4, Actn1, Adgrf5, Adgrg2, Agpat3, Aldoa, ALDR5, AMD2, Angptl4, Ankrd17, Ankrd33b, Ankrd44, Anks4b, Antxr2, Anxa3, Ap1ar,
Ap1s2, Appl1, Aqp8, Por, Arhgap35, Arl4a, Arl6ip1, Arrdc3, Asf1a, Asl, Atad3a, Atl2, Atp1b1, Atp2c1, Atp6v1b2, Atpaf1, Azin1, Baiap2, Baz1a, Bbs2, Bcl11a, Bcl6b, Bfar, Bhlhe40, Birc2,
Bmp2k, Bnip3, Brap, C11h21orf91, C13h2orf76, C1h6orf120, Carhsp1, Ccdc117, Ccdc6, CCL27A, Ccnd2, Cct8, Cdc37l1, Cdk2ap2, Cdkn1a, Cebpb, Cep152, Ces1c, Cgn, Cgrrf1, Chd7, Chka, Chlsn, Ciapin1, Cidea,
Cimap1b, Cish, Cldn10, Clec14a, Clec4a1, Clec4a3, Clic4, Cnot6l, Cobl, Cpsf2, Cpt1a, Cpt2, Crat, Crebl2, Csrp2, Cstf2t, Ctsl, Cuedc2, Cul2, Cxcl1, Cxcl10, Cyb5b, Cyp17a1, Cyp1a1, Cyp4a1,
Cyp4a3, Cyp4f6, Dapk2, Dcaf13, Dclre1b, Ddhd2, Ddx19b, Ddx20, Dedd, Dhx30, Dhx36, Dipk2a, Dixdc1, Dnajb4, Dnajc12, Dock5, Dusp6, Ech1, Eci1, Ecpas, Edem1, Eef1e1, Eif2b3, Eif4ebp3, Eif5b,
Elapor1, Eloc, Epb41, Epb41l5, Epha2, Eppk1, Etfrf1, Ext1, Fam174a, Fam216a, Fam32a, Fbrsl1, Fbxo30, Fbxo5, Fbxw2, Fchsd2, Fdft1, Fem1c, Fgf21, Fgl2, Fhl2, Fitm2, Fkbp5, Flad1, Fmo3,
Fnip1, Foxn3, Foxo1, Fubp1, Fyb1, Fzr1, G6pc2, Gadd45b, Gbp7, Gck, Gde1, Glrx, Gmps, Gne, Golga5, Got1, Gpcpd1, Gpd2, Grem2, Gtf2f1, Gtf3c4, Gtpbp4, Gys2, Gzma, H1f0,
Hccs, Heg1, Helz2, Hes6, Hivep1, Hmgcs1, Hmox1, Hnrnpd, Hnrnpdl, Hpgds, Hpse, Hsdl2, Hycc2, Hyls1, Id2, Id4, Idi1, Idnk, Ifi44, Ifrd1, Ift140, Iftap, Il6r, Immp1l, Ipmk,
Irak1bp1, Irak2, Irf6, IRGM1, Islr, Itsn1, Jam2, Kank2, Kcnj5, Kdm5c, Khnyn, Kif16b, Kif21a, Kin, Klf11, Klf13, Klhl23, Kmo, Kyat1, L3hypdh, Lamc1, Larp1, Larp1b, Lenep, Leo1,
Lilra5, LOC100361067, LOC100366216, LOC100909491, LOC100909928, LOC100911033, LOC100912041, LOC102546432, LOC102546784, LOC102546810, LOC102547113, LOC102547700, LOC102554026, LOC102554078, LOC134484068, Lpar6, Lrrfip1, Ltbp1, Ltv1, Lurap1l, Ly75, Ly86, Lyst, Man2a1, Manea,
Mapkapk2, Mbnl2, Mcts2, Mdh1, Me1, Mfsd2a, Micu3, Minpp1, Mipol1, Mknk1, Mlxipl, Mlycd, Mphosph10, Mrps31, Mrs2, Msh3, Msmo1, Mterf4, Mtmr10, Mtmr7, Mtus1, Mx2, Myo1b, Mysm1, Naa15,
Nap1l1, Nat8, Nat8f4, Nceh1, Nfib, Nfil3, Nim1k, Nmd3, Noct, Nol8, Nos1ap, Nqo1, Nr1i2, Nrbp2, Nrros, Ntmt1, Nudt3, Nudt4, Nupr1, Onecut1, Opn3, Omd, Os9, Otud6b, P2ry2,
Pabpc1l2a, Pald1, Palm2akap2, Pard3, Pawr, Pcsk6, Pcsk9, Pdcd2l, Pdcd4, Pdcl, Pde4b, Pdia5, Pdk4, Pdp2, Per2, Pex11a, Pex3, Pfkfb1, Phaf1, Phf12, Phlda3, Pigu, Pip4p2, Pla2g12a, Pla2g4a,
Plaat1, Plekhf2, Plin2, Plin5, Plpbp, Plscr1, Plxna2, Pmm1, Pnisr, Pno1, Polg2, Polr1f, Ppargc1a, Ppcs, Ppif, Ppil4, Ppm1k, Ppp1r2, Ppp1r3b, Ppp1r3d, Ppp2ca, Pptc7, Prelid3b, Prmt2ip, Procr,
Psmb9, Psmd12, Psmd9, Ptgis, Ptprf, Ptprs, Pvr, Pxmp4, Pycard, R3hdm2, Rab30, Rab38, Rad17, Rasgrp2, Rbm48, Rbpms, Rcan1, Rell1, Retreg1, Rgs2, Rgs3, Riox1, Ripk3, Rnf4, Rnf6,
Rnf8, Rnmt, Rora, Rpp14, Rpp40, Rprd1a, Rrp1b, Rrs1, Rsbn1, Rsrp1, Rtp3, Sall1, Scaf11, Sdc4, Sds, Sebox, Sesn2, Sgsm2, Sh3bgrl3, Sh3rf1, Sik1, Sirpa, Skil, Slain2, Slc10a2,
Slc12a3, Slc16a10, Slc16a6, Slc19a2, Slc20a1, Slc22a5, Slc25a15, Slc25a25, Slc25a29, Slc25a32, Slc25a33, Slc25a42, Slc25a46, Slc30a7, Slc38a2, Slc41a3, Slc4a4, Slc7a8, Sltm, Slx1b, Smap1, Smarca5, Snx11, Sowahb, Sox17,
Spon2, Sprtn, Spsb3, Sqstm1, Srxn1, Ssc4d, St3gal1, Stac3, Stk24, Stom, Stx17, Dst, Supt20h, Syne1, Tamm41, Tatdn2, Tbc1d15, Tbc1d2, Tbccd1, Tent2, Tgfb3, Thbd, Them4, Thnsl1, Thoc5,
Timm17a, Timm8a1, Timm9, Timp3, Tm2d2, Tmed5, Tmem11, Tmem231, Tmem38b, Tmem64, Tnfaip1, Tnfrsf11b, Tollip, Tom1l2, Tomm20, Tppp, Tpst2, Traf6, Trak2, TRIM30E-PS1, Trim36, Trim47, Trim5, Tsc22d1, Tsku,
Ttc1, Tuba4a, Txnip, U2af1, Ubac1, Ubap1, Ubash3b, Ube2b, Ube2g2, Uck1, Unc5cl, Utp15, Utp18, Utp25, Vnn1, Vwa8, Wdpcp, Wdr26, Wdr3, Wdr43, Wipi1, Wrap73, Wwc1, Xab2, Xbp1,
Xiap, Zbtb20, Zbtb24, Zbtb35, Zbtb7a, Zfand2a, Zfp354a, Zfp568, Zfp639, Zfp672, Zfp703, ZFP750, Zfp770, Zfp800, Zfyve21, Zkscan1, Zmym2, Zng1a, Znrf2, Zswim7, Zzz3
